Gene list: Indacaterol (maleate)_SK-MEL-2
Species: Homo sapiens
Database: Harmonizome dataset Tahoe Therapeutics Tahoe 100M Perturbation Atlas
Description: Indacaterol (maleate) perturbation in SK-MEL-2 cell line (Tahoe Therapeutics)
Set type: drug perturbation
Association: gene-drug perturbation associations by differential expression of gene following drug perturbation
Measurement: gene expression by RNA-seq

Increased expression (100):
- GBE1 (1,4-alpha-glucan branching enzyme 1)
- FMNL2 (formin like 2)
- SREBF2 (sterol regulatory element binding transcription factor 2)
- SPAG9 (sperm associated antigen 9)
- HELZ (helicase with zinc finger)
- PPFIA1 (PPFI scaffold protein A1)
- DSCAM (DS cell adhesion molecule)
- MMP12 (matrix metallopeptidase 12)
- GOLGA4 (golgin A4)
- MSI2 (musashi RNA binding protein 2)
- CHD1 (chromodomain helicase DNA binding protein 1)
- CADM1 (cell adhesion molecule 1)
- FHIP1A (FHF complex subunit HOOK interacting protein 1A)
- NGLY1 (N-glycanase 1)
- AKAP12 (A-kinase anchoring protein 12)
- RB1CC1 (RB1 inducible coiled-coil 1)
- OGA (O-GlcNAcase)
- TENM1 (teneurin transmembrane protein 1)
- ESYT2 (extended synaptotagmin 2)
- PHF21A (PHD finger protein 21A)
- BTAF1 (B-TFIID TATA-box binding protein associated factor 1)
- FAM13A (family with sequence similarity 13 member A)
- CD109 (CD109 molecule)
- KDM4C (lysine demethylase 4C)
- ERO1A (endoplasmic reticulum oxidoreductase 1 alpha)
- NDUFA10 (NADH:ubiquinone oxidoreductase subunit A10)
- RYBP (RING1 and YY1 binding protein)
- PLOD2 (procollagen-lysine,2-oxoglutarate 5-dioxygenase 2)
- VEGFA (vascular endothelial growth factor A)
- EYA1 (EYA transcriptional coactivator and phosphatase 1)
- ZNF654 (zinc finger protein 654)
- ELF2 (E74 like ETS transcription factor 2)
- ELL2 (elongation factor for RNA polymerase II 2)
- SNX14 (sorting nexin 14)
- SETD5 (SET domain containing 5)
- CUL3 (cullin 3)
- MLF1 (myeloid leukemia factor 1)
- RLF (RLF zinc finger)
- RALGAPA2 (Ral GTPase activating protein catalytic subunit alpha 2)
- ATP13A3 (ATPase 13A3)
- USP3 (ubiquitin specific peptidase 3)
- RABGEF1 (RAB guanine nucleotide exchange factor 1)
- MMAB (metabolism of cobalamin associated B)
- CCDC47 (coiled-coil domain containing 47)
- ZMYM2 (zinc finger MYM-type containing 2)
- TSC22D2 (TSC22 domain family member 2)
- CNOT8 (CCR4-NOT transcription complex subunit 8)
- RNF145 (ring finger protein 145)
- MEF2A (myocyte enhancer factor 2A)
- BIRC6 (baculoviral IAP repeat containing 6)
- ARRDC3 (arrestin domain containing 3)
- KDM3A (lysine demethylase 3A)
- PUM2 (pumilio RNA binding family member 2)
- FOXJ3 (forkhead box J3)
- RAB5A (RAB5A, member RAS oncogene family)
- RAB18 (RAB18, member RAS oncogene family)
- CD55 (CD55 molecule (Cromer blood group))
- UBA6 (ubiquitin like modifier activating enzyme 6)
- RERE (arginine-glutamic acid dipeptide repeats)
- ZNF292 (zinc finger protein 292)
- ANGPTL4 (angiopoietin like 4)
- ETNK1 (ethanolamine kinase 1)
- KMT2E (lysine methyltransferase 2E (inactive))
- RPS6KC1 (ribosomal protein S6 kinase C1)
- CEP95 (centrosomal protein 95)
- SEC24A (SEC24 homolog A, COPII component)
- KLHL24 (kelch like family member 24)
- CDK19 (cyclin dependent kinase 19)
- ABI1 (abl interactor 1)
- FOXO3 (forkhead box O3)
- RAPGEF6 (Rap guanine nucleotide exchange factor 6)
- UBE2E1 (ubiquitin conjugating enzyme E2 E1)
- MDGA2 (MAM domain containing glycosylphosphatidylinositol anchor 2)
- BCKDHB (branched chain keto acid dehydrogenase E1 subunit beta)
- AGTPBP1 (ATP/GTP binding carboxypeptidase 1)
- PPFIBP1 (PPFIB scaffold protein 1)
- GLS2 (glutaminase 2)
- TRIM2 (tripartite motif containing 2)
- PCBP3 (poly(rC) binding protein 3)
- SLC2A3 (solute carrier family 2 member 3)
- FOXN3 (forkhead box N3)
- ASXL1 (ASXL transcriptional regulator 1)
- ADAM17 (ADAM metallopeptidase domain 17)
- RPL14 (ribosomal protein L14)
- RBPJ (recombination signal binding protein for immunoglobulin kappa J region)
- PTPN12 (protein tyrosine phosphatase non-receptor type 12)
- NAMPT (nicotinamide phosphoribosyltransferase)
- CLIP4 (CAP-Gly domain containing linker protein family member 4)
- CEP70 (centrosomal protein 70)
- CNOT2 (CCR4-NOT transcription complex subunit 2)
- CNNM2 (cyclin and CBS domain divalent metal cation transport mediator 2)
- COPB1 (coat protein complex I subunit beta 1)
- SEC31A (SEC31 homolog A, COPII component)
- STARD4 (StAR related lipid transfer domain containing 4)
- ANK2 (ankyrin 2)
- COPA (coat protein complex I subunit alpha)
- PPFIA4 (PPFI scaffold protein A4)
- ACSL3 (acyl-CoA synthetase long chain family member 3)
- SKP1 (S-phase kinase associated protein 1)
- KDM7A (lysine demethylase 7A)

Decreased expression (100):
IMMP2L VIM GAPDH FN1 FRMD4A CCND1 FMN1 HSPA5 HSP90AA1 POTEF RPS3 ENO1 SERPINE2 LSAMP IL1RAPL1 UBC HDAC9 NLGN1 LOC112694756 FRMD5 SQSTM1 CDK6 RUNX1 TMSB10 CD44
PHLDA1 RNF213 RPL23 ANKRD1 FLNA TXNRD1 SERPINA3 ZBTB20 PARP14 MT2A DCBLD2 HNRNPA2B1 WWTR1 RPLP1 RPS6 HSP90B1 PTPRG PKM ANKRD28 EXT1 RAD51B ACTG1 RPS27A RPLP2 NAP1L1
LAMB1 NAV2 FTL BICD1 RACK1 NUCKS1 MAP4 EEF2 BCAS3 RASAL2 SIPA1L1 ICAM1 FNDC3B ERC2 PDE4D MAML3 NRG3 APOD ASAP2 ACTN4 EXOC4 CDH13 GNAI2 HMGA1 EIF4G3
TPI1 TBC1D5 PDIA3 RPL35A TNNC1 YWHAB TMTC2 ETV6 PRKDC LRMDA ALCAM L3MBTL4 LINGO2 ACTN1 RPS4X COA1 HDAC8 TENM3 AHNAK RHOBTB3 IFIT3 CD59 ATRX PCBP2 SMYD3
